Organism: Homo sapiens
Source: Harmonizome dataset NIBR DRUG-seq U2OS MoA Box Gene Expression Profiles
Set type: drug perturbation
Association: gene-drug perturbation associations by differential expression of gene following drug perturbation
Measurement: gene expression by RNA-seq

Increased expression (1):
NME1

Decreased expression (1):
ANKRD39

Set: AB-16-LY07_0.01uM
Dose=0.01uM, Nortriptyline, K(ir) 4.1 Blockers targeting KCNJ10 (Novartis, 4543)
Link: https://pubchem.ncbi.nlm.nih.gov/compound/4543
